Cholinergic Accumbens Cocaine-Addicted Non-Addicted GSE130376 1
Mus musculus, Enrichr library RNAseq Automatic GEO Signatures Mouse

Study: GSE130376
Set type: genes differentially expressed between conditions of a GEO RNA-seq study

Up-regulated or higher (250):
Gm6677, Ddi1, Ighv1-15, Gm8041, Dcaf12l2, Gm7418, Or1l4, Gm20379, Ube2dnl1, Gm29564, Sult1c2, Fgf5, Gm18791, Gm7656, Rhox3d-ps, Tbx22, AA413626, Pwwp4-ps, 4930563I02Rik, Ppihl, Sbspon, Gm12591, Gm27044, Or5g28-ps1, Gemin6-ps,
Gm6632, Gm6024, Gm26943, Gm14308, Gm43988, Igkv20-101-2, Gm13786, Or51a41-ps1, Ms4a13, Gm5513, Pwwp4b, Ppbp, Gm19932, S100a7a, Or3a1, Cyp2c55, Or2ag2, Ldoc1, Gm10668, Gm8604, Defb47, Defb33, Fmr1nb, Gm6706, Stfa2l1,
Gm7309, Gm8177, Igkv4-72, Or13a20, Gm20474, Defb2, Macc1, Gm45207, Vmn2r12, Esp16, Gm12131, Gm9242, Gm20162, Gm15826, Gm44024, Vmn1r189, Vmn2r-ps51, Mos, Or2y13, Gm4880, Pate7, Gm8011, Kars1-ps1, Lce1d, Gm4895,
Tefm, Pcdha4, RP23-440M14.3, C130073F10Rik, Btbd35f16, Nxt1, Vmn1r-ps67, Gm29639, Gm18861, Gm6669, Nxpe2, RP23-442K7.4, Ins2, Gm4767, Trav7-4, Gm6204, RP23-185B22.2, Gja6, Or4c3, Gm42662, RP23-453P1.2, Gm9523, Igkv14-134-1, Gm16123, Mbl2,
Scgb2b33, Pramel28, H2al1a, Gm12034, Gm8895, Gm12067, Or52b1, Moxd1, Ighv1-58, Rragb, Gm12165, Vmn1r-ps47, Gm42779, Gm34391, Gm6619, Slc68a2, Gm8024, Il4i1, Vmn1r-ps127, Npr3, Gm14371, Krt14, Foxn1, Gm17908, Gm18600,
4921504E06Rik, Scgb2a2, Or10q1, Rps7-ps3, Gm6649, Gm94, Rps19-ps14, BC048507, Adam32, Rax, Msantd5f9, Gm2976, BC080695, Apol7b, Nek11, Btbd35f26, Tesl1, Or10ak10-ps1, Gm18492, Gm44615, Obox2, Gm8127, Heph, Ivl, Gm26607,
Gm3198, Mgst1, Or5g9, Vmn1r112, Gm9358, Mael, Gm11252, Ldhal6b, Gm7284, Btbd35f24, Gm11870, Gm12807, Gm4134, Ifi47, Gm21034, Fmc1, Il5, Gm11621, Nat1, Ifna5, Or2t1, Krt17, Gm29755, Gm19125, Gm6823,
Lctl, Boll, Ly6c2, Or14c41, Anxa10, Gm19175, Gm42776, Rpl39-ps1, Gm9240, Or10d4, Lhcgr, Cfap144, Zfp82, Vmn2r-ps128, Gm5583, Or8k39, Gm42661, Trdc, RP24-548A13.5, RP23-32D9.1, Gm13153, Gm15840, Gm14452, Gm12661, Vmn1r95,
Gm18342, Or6ae1, Trav15-3, Fbxo17, Gm14401, Gm4574, Agtr2, Gm5925, Gm20074, Egln3, Ssxb16, Trav13d-3, Tbc1d25, Gm27025, Or4c58, Cxcl17, Or1e29, Atp4b, Gm18056, Cox7b2, Ighv1-27, Serpinb6c, Gm28061, Or52r1c, Gm45126,
Defb6, Rap1a-ps2, Hoxd12, Nanog-ps2, Mrgpra14, Vmn1r-ps108, Ighv1-49, F11, Ccdc183, Gm2832, Lce6a, RP23-99L5.1, Gldn, Ighv1-7, Cbln4, Spin2g, Spmip3, Gm12986, Gm6309, RP23-69L20.2, Or5ac22, Gm15484, Zfp987, Vmn1r202, Or5b94

Down-regulated or lower (250):
1700006A11Rik Abi3 Adamts4 B430305J03Rik BC002163 BC023829 Bcl2a1a CAAA01147332.1 Card19 Cbfb Ccdc17 Cd52 Cd74 Cdc34 Cdc5lrt8 Chst7 Dapk3 Dnaaf3 Dnajb13 Efna2 Eif3k Elobl Emd Erap1 Erdr1x
Esyt1 Fam162a Fau Fcgr1 Fgd3 Fgf17 Fmnl1 Fmod Fosb Gadd45g Gal3st1 Galnt4 Gbp3 Gdpd2 Gjc2 GM11099 Gm11517 Gm11653 Gm12098 Gm12149 Gm12896 Gm12993 Gm13167 Gm13238 Gm13408
Gm13983 Gm14021 Gm15114 GM15662 Gm15981 Gm1604b Gm17153 Gm17936 Gm18063 Gm18537 Gm18839 Gm19182 Gm19680 Gm20547 Gm20662 Gm20702 GM21732 Gm21988 GM28048 Gm28079 Gm28179 Gm28438 Gm28677 Gm2871 Gm28990
Gm29048 Gm29366 Gm2956 Gm3336 Gm3676 Gm42799 Gm43302 Gm43459 Gm43555 Gm45140 Gm45234 Gm4567 Gm5526 Gm5822 Gm6283 Gm6685 Gm7324 Gm7334 Gm7825 Gm7950 GMCL1L Gna12 Gpsm3 H2-Aa H2-Ab1
H2-DMb1 H2-Eb1 H2-Q5 H2ac13 H2al1g H2bc8 H3c4 Hdac1 HIST1H2AP Hmg20b Hpn Hsf3 Ier5l Iffo2 Igkv2-95-2 Impdh2 Itga6 Kansl2-ps Kctd15 Kctd4 Klf2 Krtcap3 Lats2 Leng1 Lgals3bp
Lpar1 Lrch4 Maf1 Magea1 Mageb5b Med30 Med4 Midn Mknk1 Mrc1 Mrpl46 Mrpl49 Msl3 Mup-ps6 Nckap5l Nde1 Ndufaf2 Ngrn Nptx2 Nr1h2 Nrm Nt5c Obox4-ps19 Obox4-ps20 Obox4-ps21
Or14j6 Or1j22-ps1 Or5b109 Or5p72 Or7e169 Or8b53 Or9s14 P4ha1 Parvg Pdcd2 Pdia2 Phb2 Phyhd1 Pira2-ps2 Pitx3 Plagl2 Plekhg2 Plxnb3 Pmepa1 Pmis2 Pnpla2 Polr2j Polrmt Pon1 Prag1
Prickle1 Prkcd Prl2c2 Prpsap2 Psmb6 Qtrt1 Rbm38 Rbpjl Rec8 Rex2 Rhox3a2 Rpl3-ps1 Rpl36 Rpl36al Rps14 Rps19-ps3 Rras Rtf2 Rubcnl S1pr4 Sema3f Sertad1 Sf3b4 Sh2b3 Sh3bgrl3
Sipa1l2 Slc61a1 Smcr8 Smim12 Sms-ps Sox18 Spsb2 Stab1 Syf2 Tcn2 Tcof1 Tgfb1 Tgif2lx1 Tgtp2 Timm23 Timp2 Tinf2 Tle3 Tlr6 Tmed2b Tmem121b Tmem176b Tmem88 Tnfaip8l2 Tnfrsf1a
Tnfsf12 Trav13n-3 Trex2 Trim34a Trpm5 Tsen34 Tspan9 Ttll11 Uba7 Ubb-ps Ugt2b1 Vcpkmt Vmn1r47 Vmn2r-ps16 Vmn2r35 Vps18 Vtn Zfp217 Zfp385a Zfp524 Zfp526 Zfp69 Zfp703 Zfp830 Zxda
